Set: GSK3A.GSK3B NMH002 NPC 24H:BRD-K04923131-001-11-3:10
Species: Homo sapiens
Database: KEA3, L1000FWD kinase drug targets library
Content: genes that change under drugs that target the kinase (L1000)

Genes (427):
ETS1, DNAJC7, TRIB3, XPOT, RAB31, ASS1, ALDH1A3, RABAC1, PLAU, SORBS1, GARS1, MMD, APLP2, FLRT2, IFRD1, LPAR6, DUSP6, EFNA1, AMIGO2, IRS1, NT5E, SGK1, EREG, YWHAZ, SLC5A6,
DNMT3B, BASP1, TMEM45A, LTF, SPON1, PCDH9, SPATS2L, EGR3, RUBCNL, PDCD4, FLT3, PLPBP, CTSG, EIF2S2, SRD5A1, ZMYM2, ZSWIM8, CDA, SPTAN1, GRK5, FOXO4, KLK11, MECOM, DOCK4, STC2,
SMTN, S100A10, GSN, SCGB2A2, TSC22D3, TUBB6, PUS1, RIN2, EMP2, HNRNPD, CTSZ, DGKA, TTC3, TGM2, LOX, CCNB1IP1, JUNB, KIT, GCLM, CALML4, LRP10, SLC7A5, MYC, LEF1, MYL9,
FN1, STMN2, CRK, COL3A1, ST6GAL1, YARS1, SLC7A11, SDCBP, SQLE, PAWR, JCHAIN, IFI6, EIF2S3, MPO, FOLR1, LONP1, GRB10, MFAP4, CTH, CAV2, NFKBIB, SCD, EPRS1, SLC24A3, IL1RAP,
KLF4, ECM1, NUPR1, HLA-DQA1, FOXO1, SFTPB, STAT6, IARS1, PPBP, S100A8, PDLIM5, SLC1A1, LBH, PLN, ETV1, MAP1B, CCT6A, FCGR3B, MEIS3P1, PTPRZ1, IQCB1, ZFP36L1, ADSL, CD163, TOMM20,
PXN, IGKC, VSIG4, HMOX1, SLC7A1, ZNF652, CPM, ADGRG6, SEMA3C, ADGRA2, TENT5A, TGFB1I1, BNIP3L, BCAS1, PMAIP1, IGL, CXCL5, ORMDL2, TUBB2A, CHAC1, MAGEA3, INHBE, GRAMD1C, NCAM1, RIOX2,
DUS1L, LHX2, DLK1, LXN, MMP7, SERTAD3, FAR2, RASGRP1, NDFIP1, ID3, DARS1, ZZZ3, CEBPG, LAMP2, VCAM1, MAF, DES, ACTG2, ATF4, INSIG1, OLFM1, RRP12, TESC, LYPD1, SCGB1D2,
VCL, COL5A2, MARS1, PLAGL1, MLF1, MTSS1, ACTC1, CITED2, SMAD7, EFEMP1, SARS1, PIK3IP1, INHBA, ALDH2, SAMD4A, PON3, CCND1, EPN2, KCNMA1, SLCO1B3, MTHFD2, C3, GABRP, ERLIN2, DDIT3,
PUS7, CCNG2, SLC16A1, ANXA1, PSAP, MYH11, MYO5C, SLC3A2, DLD, STK26, RGS2, SRRM2, HPGD, EML3, GABRE, AUTS2, ALDH3A1, ARID5B, TGFBR2, PCOLCE, S100A12, NOTCH2, TPM1, PCK2, APOD,
COL4A2, TYROBP, ITGBL1, TRBC1, TM7SF2, GULP1, CYP51A1, CD14, UBQLN2, HEATR1, ITGB3, YPEL5, PSAT1, GAS1, CD9, GAL, PLEKHB1, TGFB1, ZBTB35, NEFL, HSD17B6, RGS1, PHGDH, HERPUD1, SLC1A4,
TIMP3, PDGFC, AKR1C1, MAGEA6, TOMM34, LGR5, GLUL, HIRA, MT1X, GRN, BLOC1S1, BTG2, OSR2, CD59, SERINC5, GOLGA8H, FCGRT, MAFF, ZNF185, ITGB1, DDX21, ANGPT1, MAPKAPK3, CYB561, SYBU,
NPC2, S100A9, RAMP1, PALLD, SORL1, CARS1, PLPP3, TNFAIP1, EIF4EBP1, GNLY, ID1, CSRP1, CTSB, RAD51C, SRGN, DDIT4, ZEB2, WDTC1, SERPINB4, CD46, PPAT, ASNS, TSEN2, CDH1, NKX2-2,
ANKRD10, CCN1, SC5D, TRIB2, SHMT2, ELF5, AOC1, S100A11, IDO1, AQP3, WARS1, NDRG1, HSD17B2, HSPA2, CDC50B, COL11A1, PBXIP1, RND3, AARS1, PF4, CD320, IDI1, LRRC17, SPRY2, GABARAPL2,
SPTBN1, NEFM, NPTN, IGF1R, SCNN1A, IGFBP3, PER2, ID4, PYCR1, RNASET2, U2AF1, PLAT, CERS6, SAT1, MCAM, DDHD2, PRSS23, RBM39, ITGB5, EMP1, TUSC3, PRKAR1A, AK4, ENC1, IFI16,
NUP210, LCK, LEPROT, GNL3, HBB, CCN2, PAPSS2, TGFBI, FYN, MLEC, DUSP4, SS18, SERPINE1, SDC2, NOLC1, CNDP2, SHC1, SPINK1, TARS1, PSPH, TSPAN13, SOX9, LAMP3, TXNIP, STUB1,
UBL3, CBS, AKR1B10, TPM2, SELENOW, IRF9, LRPPRC, TFRC, KYAT3, ABLIM1, COL4A1, RHOB, ERP29, PLEKHF2, SMPDL3A, SERPINB3, ABHD2, FLNA, ZFYVE16, ANKRD11, NUSAP1, PSME1, MRPS16, CAV1, RSL1D1,
SRPRB, DDC, TWIST1, S100P, HPSE, MAP7, CADPS2, F13A1, LMO4, LRRC8D, QPCT, XBP1, ITGAV, RNASE1, SERPINE2, AMOTL2, MSMO1, HNMT, SLC39A14, RAB5B, GPX3, PTGIS, TMBIM1, SERF2, AK2,
FDFT1, RB1CC1
